Gene set: MGS922 Murine age7wk DNA electroporation v WT GSE6686
Species: Mus musculus
Database: Enrichr library SysMyo Muscle Gene Sets
Study: GSE6686
Set type: genes differentially expressed in disease samples or models against controls
Resource: http://sys-myo.rhcloud.com/

Down-regulated or lower (127):
- 1700082M22Rik (RIKEN cDNA 1700082M22 gene)
- 2010308F09Rik (RIKEN cDNA 2010308F09 gene)
- 2610008E11Rik (RIKEN cDNA 2610008E11 gene)
- 4732490B19Rik (RIKEN cDNA 4732490B19 gene)
- 4930545L23Rik (RIKEN cDNA 4930545L23 gene)
- 4933405D12Rik (RIKEN cDNA 4933405D12 gene)
- 9230112D13Rik (RIKEN cDNA 9230112D13 gene)
- A430010J10Rik (RIKEN cDNA A430010J10 gene)
- A4gnt (alpha-1,4-N-acetylglucosaminyltransferase)
- A930007I19Rik (RIKEN cDNA A930007I19 gene)
- Acaa1a (acetyl-Coenzyme A acyltransferase 1A)
- Ackr3 (atypical chemokine receptor 3)
- Adm2 (adrenomedullin 2)
- AI987944 (expressed sequence AI987944)
- Akap7 (A kinase anchor protein 7)
- Alas2 (aminolevulinic acid synthase 2, erythroid)
- B330016D10Rik (RIKEN cDNA B330016D10 gene)
- C030014I23Rik (RIKEN cDNA C030014I23 gene)
- C2cd2l (C2 calcium-dependent domain containing 2-like)
- Ca8 (carbonic anhydrase 8)
- Ccdc162 (coiled-coil domain containing 162)
- Ccl20 (C-C motif chemokine ligand 20)
- Ccnf (cyclin F)
- Cdcp1 (CUB domain containing protein 1)
- Cenpk (centromere protein K)
- Cfap144 (cilia and flagella associated protein 144)
- Ckmt2 (creatine kinase, mitochondrial 2)
- Cmtm5 (CKLF-like MARVEL transmembrane domain containing 5)
- Cox6a2 (cytochrome c oxidase subunit 6A2)
- Creb3l1 (cAMP responsive element binding protein 3-like 1)
- Crygf (crystallin, gamma F)
- Csmd2 (CUB and Sushi multiple domains 2)
- Cyp8b1 (cytochrome P450, family 8, subfamily b, polypeptide 1)
- D130017N08Rik (RIKEN cDNA D130017N08 gene)
- Dcpp3 (demilune cell and parotid protein 3)
- Dmrt2 (doublesex and mab-3 related transcription factor 2)
- Dnah9 (dynein, axonemal, heavy chain 9)
- Eaf2 (ELL associated factor 2)
- Echdc1 (enoyl Coenzyme A hydratase domain containing 1)
- Eif4ebp2 (eukaryotic translation initiation factor 4E binding protein 2)
- Epm2a (epilepsy, progressive myoclonic epilepsy, type 2 gene alpha)
- Fam117b (family with sequence similarity 117, member B)
- Fam222b (family with sequence similarity 222, member B)
- Ferry3 (FERRY endosomal RAB5 effector complex subunit 3)
- Fgf2os (fibroblast growth factor 2, opposite strand)
- Fhip2a (FHF complex subunit HOOK interacting protein 2A)
- Gdf11 (growth differentiation factor 11)
- GM10083
- Gm12863 (predicted gene 12863)
- Gm14204 (predicted gene 14204)
- Gm1604a (predicted gene 1604A)
- Gm16233 (predicted gene 16233)
- Gm26832 (predicted gene, 26832)
- Gm37336 (predicted gene, 37336)
- Gm9899 (predicted gene 9899)
- Got1l1 (glutamic-oxaloacetic transaminase 1-like 1)
- Gpr17 (G protein-coupled receptor 17)
- Gpr37l1 (G protein-coupled receptor 37-like 1)
- Hephl1 (hephaestin-like 1)
- Hmbox1 (homeobox containing 1)
- Hmgcll1 (3-hydroxymethyl-3-methylglutaryl-Coenzyme A lyase-like 1)
- Hs3st5 (heparan sulfate (glucosamine) 3-O-sulfotransferase 5)
- Ift70a1 (intraflagellar transport 70A1)
- Ihh (Indian hedgehog)
- Klhdc8a (kelch domain containing 8A)
- Klk1b4 (kallikrein 1-related pepidase b4)
- Krt8 (keratin 8)
- Lce1h (late cornified envelope 1H)
- Lce1i (late cornified envelope 1I)
- Lepr (leptin receptor)
- Lonrf1 (LON peptidase N-terminal domain and ring finger 1)
- Ly6g6e (lymphocyte antigen 6 family member G6E)
- Lypd8 (LY6/PLAUR domain containing 8)
- Mafb (MAF bZIP transcription factor B)
- Mc2r (melanocortin 2 receptor)
- Mmgt2 (membrane magnesium transporter 2)
- Mn1 (Mn1 proto-oncogene, transcriptional regulator)
- mt-Nd5 (NADH dehydrogenase 5, mitochondrial)
- Mtcl3 (MTCL family member 3)
- Myh1 (myosin, heavy polypeptide 1, skeletal muscle, adult)
- Naa11 (N(alpha)-acetyltransferase 11, NatA catalytic subunit)
- Nedd1 (neural precursor cell expressed, developmentally down-regulated gene 1)
- Nkx3-1 (NK3 homeobox 1)
- P3r3urf (Pik3r3 upstream reading frame)
- Panct2 (pluripotency-associated noncoding transcript 2)
- Patz1 (POZ (BTB) and AT hook containing zinc finger 1)
- Pnma3 (paraneoplastic antigen MA3)
- Ppp1r11 (protein phosphatase 1, regulatory inhibitor subunit 11)
- Prcd (photoreceptor disc component)
- Prl8a2 (prolactin family 8, subfamily a, member 2)
- Prom1 (prominin 1)
- Rarb (retinoic acid receptor, beta)
- Rnf151 (ring finger protein 151)
- Rpl23 (ribosomal protein L23)
- Sack1d (scaffolding CK1 anchoring protein D)
- Sbk1 (SH3-binding kinase 1)
- Scaf8 (SR-related CTD-associated factor 8)
- Scin (scinderin)
- Senp1 (SUMO1/sentrin specific peptidase 1)
- Serpinb9b (serine (or cysteine) peptidase inhibitor, clade B, member 9b)
- Sh2d3c (SH2 domain containing 3C)
- Shroom1 (shroom family member 1)
- Siral2 (SIR2 antiphage like 2)
- Slc36a2 (solute carrier family 36 (proton/amino acid symporter), member 2)
- Slfnl1 (schlafen like 1)
- Smim5 (small integral membrane protein 5)
- Sox13 (SRY (sex determining region Y)-box 13)
- Spry1 (sprouty RTK signaling antagonist 1)
- Synm (synemin, intermediate filament protein)
- Tada3 (transcriptional adaptor 3)
- Tas2r108 (taste receptor, type 2, member 108)
- Tfcp2 (transcription factor CP2)
- Tmem138 (transmembrane protein 138)
- Tmem39a (transmembrane protein 39a)
- Tnnc2 (troponin C2, fast)
- Tnni2 (troponin I, skeletal, fast 2)
- Trgc1 (T cell receptor gamma, constant 1)
- Ubr5 (ubiquitin protein ligase E3 component n-recognin 5)
- Zc3h10 (zinc finger CCCH type containing 10)
- Zfp110 (zinc finger protein 110)
- Zfp120 (zinc finger protein 120)
- Zfp239 (zinc finger protein 239)
- Zfp449 (zinc finger protein 449)
- Zfp691 (zinc finger protein 691)
- Zfp93 (zinc finger protein 93)
- Zfp946 (zinc finger protein 946)
- Zhx2 (zinc fingers and homeoboxes 2)
